Organism: Homo sapiens
Source: Enrichr library LINCS L1000 Chem Pert
Set type: genes differentially expressed after treatment with a drug or compound
Resource: https://clue.io/

Up-regulated or higher (123):
- AAK1 (AP2 associated kinase 1)
- ABHD2 (abhydrolase domain containing 2, acylglycerol lipase)
- ABI2 (abl interactor 2)
- ACTB (actin beta)
- ADARB1 (adenosine deaminase RNA specific B1)
- ADCK2 (aarF domain containing kinase 2)
- ADH5 (alcohol dehydrogenase 5 (class III), chi polypeptide)
- AGO2 (argonaute RISC catalytic component 2)
- AKAP13 (A-kinase anchoring protein 13)
- AKR1C3 (aldo-keto reductase family 1 member C3)
- AKR7A3 (aldo-keto reductase family 7 member A3)
- AKT1 (AKT serine/threonine kinase 1)
- ALDH18A1 (aldehyde dehydrogenase 18 family member A1)
- ALDH3A2 (aldehyde dehydrogenase 3 family member A2)
- APC (APC regulator of Wnt signaling pathway)
- ARHGAP33 (Rho GTPase activating protein 33)
- ARHGAP35 (Rho GTPase activating protein 35)
- ARHGEF3 (Rho guanine nucleotide exchange factor 3)
- ARL4A (ARF like GTPase 4A)
- ASAH1 (N-acylsphingosine amidohydrolase 1)
- ASMT (acetylserotonin O-methyltransferase)
- ATP6V1E1 (ATPase H+ transporting V1 subunit E1)
- ATXN10 (ataxin 10)
- AURKA (aurora kinase A)
- B9D2 (B9 domain containing 2)
- BBS9 (Bardet-Biedl syndrome 9)
- BCLAF1 (BCL2 associated transcription factor 1)
- BHLHE40 (basic helix-loop-helix family member e40)
- BNIP3 (BCL2 interacting protein 3)
- BRD3OS (BRD3 opposite strand)
- BTBD3 (BTB domain containing 3)
- CACNA1G (calcium voltage-gated channel subunit alpha1 G)
- CACNG5 (calcium voltage-gated channel auxiliary subunit gamma 5)
- CAPRIN1 (cell cycle associated protein 1)
- CASQ1 (calsequestrin 1)
- CCDC81 (coiled-coil domain containing 81)
- CCDC91 (coiled-coil domain containing 91)
- CCND1 (cyclin D1)
- CD47 (CD47 molecule)
- CDK13 (cyclin dependent kinase 13)
- CDKN2D (cyclin dependent kinase inhibitor 2D)
- CENPN (centromere protein N)
- CEP72 (centrosomal protein 72)
- CEP76 (centrosomal protein 76)
- CHD1L (chromodomain helicase DNA binding protein 1 like)
- CIB2 (calcium and integrin binding family member 2)
- CNOT3 (CCR4-NOT transcription complex subunit 3)
- CNOT8 (CCR4-NOT transcription complex subunit 8)
- CORIN (corin, serine peptidase)
- CRELD2 (CRELD disulfide isomerase 2)
- CTNNAL1 (catenin alpha like 1)
- CUL9 (cullin 9)
- CXCR5 (C-X-C motif chemokine receptor 5)
- CYLD (CYLD lysine 63 deubiquitinase)
- DAP (death associated protein)
- DBH (dopamine beta-hydroxylase)
- DCUN1D4 (defective in cullin neddylation 1 domain containing 4)
- DHRS7 (dehydrogenase/reductase 7)
- DNTTIP2 (deoxynucleotidyltransferase terminal interacting protein 2)
- E2F3 (E2F transcription factor 3)
- EHD1 (EH domain containing 1)
- EIF1B (eukaryotic translation initiation factor 1B)
- EIF4B (eukaryotic translation initiation factor 4B)
- ELAVL2 (ELAV like RNA binding protein 2)
- EN1 (engrailed homeobox 1)
- ENC1 (ectodermal-neural cortex 1)
- ESYT1 (extended synaptotagmin 1)
- ETAA1 (ETAA1 activator of ATR kinase)
- FAM50A (family with sequence similarity 50 member A)
- FGF5 (fibroblast growth factor 5)
- FMO2 (flavin containing dimethylaniline monoxygenase 2)
- GAS8-AS1 (GAS8 antisense RNA 1)
- GLI2 (GLI family zinc finger 2)
- GNPAT (glyceronephosphate O-acyltransferase)
- HCG4B (HLA complex group 4B)
- HLF (HLF transcription factor, PAR bZIP family member)
- HNRNPA3 (heterogeneous nuclear ribonucleoprotein A3)
- IFI44L (interferon induced protein 44 like)
- INSL6 (insulin like 6)
- IQGAP1 (IQ motif containing GTPase activating protein 1)
- ITSN1 (intersectin 1)
- KCNA2 (potassium voltage-gated channel subfamily A member 2)
- KCND3 (potassium voltage-gated channel subfamily D member 3)
- LAMA3 (laminin subunit alpha 3)
- LAP3 (leucine aminopeptidase 3)
- LINC00472 (long independently transcribed non-coding RNA 472)
- LMX1B (LIM homeobox transcription factor 1 beta)
- LUM (lumican)
- MAP2K2 (mitogen-activated protein kinase kinase 2)
- MAPKBP1 (mitogen-activated protein kinase binding protein 1)
- NEMP1 (nuclear envelope integral membrane protein 1)
- NHLRC2 (NHL repeat containing 2)
- NR0B1 (nuclear receptor subfamily 0 group B member 1)
- NR0B2 (nuclear receptor subfamily 0 group B member 2)
- NRP2 (neuropilin 2)
- NUP62 (nucleoporin 62)
- PAN2 (poly(A) specific ribonuclease subunit PAN2)
- PGAM1 (phosphoglycerate mutase 1)
- POP4 (POP4 ribonuclease P/MRP subunit)
- PPARG (peroxisome proliferator activated receptor gamma)
- PPFIBP2 (PPFIB scaffold protein 2)
- PPIA (peptidylprolyl isomerase A)
- PPP1R7 (protein phosphatase 1 regulatory subunit 7)
- PRKCI (protein kinase C iota)
- PRNP (prion protein (Kanno blood group))
- PROM1 (prominin 1)
- PSORS1C2 (psoriasis susceptibility 1 candidate 2)
- PTK2B (protein tyrosine kinase 2 beta)
- PTPN13 (protein tyrosine phosphatase non-receptor type 13)
- PYY (peptide YY)
- RRN3 (RNA polymerase I transcription factor RRN3)
- SLC27A3 (solute carrier family 27 member 3)
- SQSTM1 (sequestosome 1)
- STX1A (syntaxin 1A)
- STXBP1 (syntaxin binding protein 1)
- SYK (spleen associated tyrosine kinase)
- TP53 (tumor protein p53)
- TPI1 (triosephosphate isomerase 1)
- TRAF5 (TNF receptor associated factor 5)
- VGLL4 (vestigial like family member 4)
- XBP1 (X-box binding protein 1)
- XK (X-linked Kx blood group antigen, Kell and VPS13A binding protein)
- ZNF821 (zinc finger protein 821)

Down-regulated or lower (57):
AFF1, AKR1C1, APAF1, APOC4, ASGR2, BABAM2, BRCA2, CA12, CACYBP, CCDC33, CCL4, CCL8, CCND3, CHIC2, CIAPIN1, CNTLN, CTAG2, CTNNA1, CTSE, CYP2C9, DDX43, DHX29, DLK2, DNAJC22, DSG2,
EEF1D, EFNA4, EIF3G, ELF1, ELF4, ELMO1, FGA, FMO5, GABPB1-IT1, GALR3, GAS6, GLS, GMIP, GPR161, HES1, HNRNPH2, HTR5A, IDH3A, MAPKAPK2, NAXD, NOTCH1, NR1H2, NUS1P3, P2RY14, P2RY2,
PAK4, PUM2, RBCK1, RECK, RMC1, SATB1, TRAPPC6A

Gene list: CPC006 VCAP 6H-phorbol-12-myristate-13-acetate (pma)-10.0
